Organism: Homo sapiens
Source: Harmonizome dataset Tahoe Therapeutics Tahoe 100M Perturbation Atlas
Set type: drug perturbation
Association: gene-drug perturbation associations by differential expression of gene following drug perturbation
Measurement: gene expression by RNA-seq

Increased expression (100):
CAPRIN2, PTMA, GBE1, HSP90AB1, UBC, TOP2A, CENPF, ENO1, MKI67, DST, NPM1, EEF2, FNIP1, POTEF, IL1RAPL1, DLG1, TM4SF1, TP63, RPS27A, APP, NFAT5, ARL6IP1, TSC22D1, DNAJC5, EFNA5,
HNRNPA2B1, NAV2, HSPA8, FMNL2, SCD, GIGYF2, PDE10A, TNS3, EPHA4, SOD2, CD44, TMSB10, BCAR3, ZDHHC14, HSP90AA1, SMG1, EREG, ENO2, LOC112694756, IMMP2L, SLC4A7, SFPQ, HSPA9, CMIP, PUS7,
PLK2, ATP13A3, JUN, MYOF, USP34, DNER, EHBP1, MCL1, DENND1A, CADM2, CLIP2, ZFP36L1, CANX, SET, UAP1, ECT2, DSCAM, SPAG9, ANLN, PGK1, PKM, HNRNPU, TPX2, IGF2BP3, AHNAK,
PTPRF, HMGB2, HERC4, SRGAP1, EIF4A2, SEMA3C, HSPA4, MOK, MACF1, SMAD3, CKAP2, TAF15, CNOT1, CKAP5, NCAPD2, PRRC2C, RUNX1, SLC38A2, ASH1L, MBNL2, LRPPRC, NAP1L1, GPRC5A, DYNC1H1, CFAP299

Decreased expression (100):
MT2A, HSPA5, GAPDH, RPL35A, ANXA1, RTN4, TXNRD1, KLF6, GARS1, FTL, STAT1, TNFRSF10D, JMJD1C, VIM, MT1E, RPS8, RPS6, RAB7A, HSP90B1, RPS19, MAP1LC3B, FOSL1, RPLP1, WARS1, RPLP0,
YWHAZ, YBX3, RABGEF1, ANGPTL4, IARS1, TNFRSF10B, SPRED2, FTH1, TNFRSF6B, ANXA2, S100A10, KPNA4, RRBP1, ANKRD11, MT1X, SMYD3, TSC22D2, NDRG1, AFF4, GCLM, ACTG1, RPL11, ATF4, PHF21A, SLC20A1,
RAB2A, RABGAP1L, CALD1, RB1CC1, PAIP2, NAMPT, SEPTIN7, FBXO11, KDM5B, SYAP1, RPS20, HM13, TPT1, RPL36, HERPUD1, RPL34, PTPN12, ARF1, CAVIN1, ANK2, PODXL, PRDX1, ERC2, DNTTIP1, SESN2,
RPS4X, RPL32, SLC38A1, GFPT1, RPL12, KRT18, LGALS1, H1-0, EZR, RPS28, EMP1, TRA2A, ESCO1, PYGB, FNDC3B, IRF2BP2, POLR2A, RPL35, CREB5, RAD51B, RPS27, NFKBIZ, RPL17-C18orf32, RLF, KPNB1

Gene set: Digitoxin_MIA PaCa-2
Digitoxin perturbation in MIA PaCa-2 cell line (Tahoe Therapeutics)
